Pefloxacin
Homo sapiens, Enrichr library LINCS L1000 Chem Pert Consensus Sigs

Set type: genes differentially expressed after treatment with a drug or compound
Resource: https://maayanlab.cloud/sigcom-lincs/#/Download

Up-regulated or higher (243):
ABHD10 ACSL1 ADGRF5 ADGRL4 ADIRF AGPAT5 AGTR1 AKAP12 ALDH3A2 ALG5 ANGPT1 APIP APOLD1 ARHGAP29 ATP5MC2 ATP5ME ATXN10 AUTS2 AVL9 BASP1 BCL2A1 BEX3 BIK BTBD3 C1QA
C1QB CALD1 CANT1 CCL17 CCL19 CCNB2 CD69 CDC42EP3 CDC45 CDH5 CDK17 CEP68 CERK CH25H CHSY1 CIAO3 CIAPIN1 CLEC3B CMC2 CTPS1 CUX2 CXCL13 CXCL8 CXCL9 CYCS
CYP4B1 DACH1 DCBLD2 DDAH1 DDT DEFB1 DKK1 DLC1 DNASE1L3 DPH5 DPY19L1 DYRK3 ECM1 EDNRA EFNB2 EGR2 EHF EIF1AY ELK3 ELOVL2 ENOPH1 ENPP2 EPN2 ERG ERLIN1
EXOSC4 EXOSC8 F2RL1 FAM3C FAR2 FBN2 FGFR2 FIS1 FJX1 FRMD4B GEMIN6 GGCT GIMAP6 GNAI1 GNG11 GPNMB GRWD1 GTPBP8 GUCY1A1 GUCY1B1 GYG1 HDAC9 HEATR1 HOPX HOXA10
HPGD HPGDS HSBP1 ICA1 IDO1 IFT27 IGF2BP3 IL1B IL6ST INPP4B INTS6 ITGA4 KDR KIAA0040 KIF1A KLHL2 KLHL23 KLK2 KLK3 LAMP3 LDHB LDLRAD4 LIMCH1 LMO3 LPAR1
LRRC8B LSM5 LXN MAFF MAP7 MCAT MFHAS1 MID1 MME MMP7 MOCS2 MOXD1 MPC1 MPRIP MREG MRPS16 MTMR6 MYC NAP1L1 NCAPD3 NDUFB1 NEDD9 NEFH NELL1 NETO2
NPR3 NPTX1 NPY NR2F1 NR3C1 NRN1 NUP153 PAK1IP1 PAN2 PARP8 PCDH9 PCLO PCP4 PDE4D PDHX PDZD8 PHACTR1 PHLDA2 PLA1A PLPP1 POGK POLR1D POLR2F PON2 PPP4R1
PRAME PRKACB PTP4A1 PWP1 QPCT RAD51C RAPGEF5 RASGRP3 RBL2 RBPJ REPIN1 RFC3 RGCC RGS1 RGS10 RIOX2 RLN1 RNASE6 RNF144A RNF167 RRP8 RRS1 S100A2 SAMM50 SAP18
SCO2 SEMA6A SERPINB6 SETMAR SFTPA2 SFTPB SFTPC SH3BP4 SH3TC1 SLC20A1 SLC25A11 SLC35F2 SLC5A6 SMAD5 SMURF2 SNRPE SNU13 SPRY2 SRGN STEAP1 STOM TACSTD2 TAGLN2 TARBP1 TARP
TCIM TCL1B TEX30 TGFBR2 TGM2 THY1 TIMM9 TM4SF1 TMEM106B TNFSF4 TOX3 TSPYL4 TWNK YTHDF1 ZBTB20 ZCCHC2 ZDHHC11 ZMIZ1

Down-regulated or lower (247):
AAMDC ABAT ABCB6 ABHD14A ABHD3 ABLIM1 ADAMTS3 ADCY9 AGT AK4 AKR1B10 AKR1C1 AKR1C2 AKR1C3 AMMECR1 ANXA2 ANXA5 ANXA9 APOA1 APOA2 APOB ARCN1 ARL14 ARPC1B ASAP3
ASCL1 ASNS ATP6V0E1 ATP6V1D BLVRB BTG2 CA12 CA2 CA3 CALML5 CAPN2 CCDC69 CD36 CDC25B CDC37 CDC42 CDH17 CDK2AP2 CFD CHRNA9 CHST15 CILP CLCA1 CLCA2 CLIC3
CLTB COL1A1 COL1A2 COL3A1 COL6A1 COL6A2 COL9A3 COMP CPNE1 CRLF1 CRYAB CST3 CSTA CTSA CX3CR1 CYBA CYP11A1 DEFA5 DEFA6 DFFA DHCR7 DLK1 DMD DNAJC1 DSP
DUOX2 DYNLT3 E2F2 EIF2S2 EIF5A EIF5B ELP1 EMC2 ERP29 ERP44 FABP4 FAM50A FCGBP FGB FLNA FNDC3B FOXO4 G0S2 GAB2 GAL GALNT10 GALNT6 GATA6 GLG1 GOLGA4
GPC4 GRB2 GSTA1 HBP1 HELZ HEPH HLA-B HLA-C HLA-F HNRNPH2 HSPA5 HSPB1 ID4 IFIT1 IFITM1 IFITM2 IFITM3 IFRD2 IGFBP5 IGFBP6 IL17RB IMPA2 INHBA IRF7 ITGA6
JCHAIN KCNH2 KLF13 KLF2 KLK5 KRT15 KRT19 LASP1 LEPROT LGALS4 LIPG LSS LTBP3 LYZ MAFB MAGED1 MAMLD1 MAN2A1 MAN2B1 MAP2K2 MATN2 MBNL2 MED13 MEP1A MN1
MRC2 MTTP MX1 NAT1 NFIC NHERF1 NINJ1 NLGN4X NPIPB3 NSG1 OLFM4 OPTN OSR2 PDGFRL PDZK1IP1 PFKM PHYH PI3 PLAAT3 PLBD1 PLEKHB1 PLS1 POLG2 PPFIA1 PPP2R5E
PRDX2 PSAP PSMC5 PTPRZ1 PYGM RASA4 RBBP7 RBM34 RBP1 REG1A REG1B REG3A RXRA S100A12 S100A7 S100A9 SCAND1 SCFD1 SCGB2A1 SCRG1 SEC31A SELENOP SELENOT SERPINA3 SERPINB4
SERPINB5 SERPINE2 SI SLC12A8 SLC16A1 SLC5A1 SLC9A6 SPINK1 SPINK4 STXBP2 SULT1A1 SVIL SYNM TCN1 TFF1 TFF2 TFF3 TGFB1 THBS2 TLE1 TLR4 TMEM255A TMEM259 TNFSF10 TPBG
TPP1 TUBB2A TXNDC9 TYMP UBE2A UCP2 UGT2B28 USP11 VCAN VLDLR VNN1 WASHC4 WASHC5 XK YIPF3 YME1L1 ZC3HAV1 ZFPM2 ZMPSTE24 ZNF423 ZNF428 ZNF91
